Organism: Homo sapiens
Source: Enrichr library Sciplex Drug Perturbation Signatures 2025
Set type: genes differentially expressed after treatment with a drug or compound
Resource: https://jaspar.elixir.no/

Up-regulated or higher (497):
PUDP, MBTD1, PLCL1, NUCB1, YTHDF3, MICU1, EHD4, CFDP1, NRAS, CCNI, TSPAN14, BICD2, GPATCH8, SESN1, LMAN1, TPI1, P4HA1, SSH2, TGFB1, SCD, KANSL1, NELFA, E2F3, PALB2, AMFR,
FBXO11, PDSS2, GRB2, ADAM10, MAP3K14, PLCD1, AP1S2, TRPS1, INTS12, COA1, KIF2A, RAB10, PRDX2, ACACA, ATP5PB, CDK12, YWHAE, STAT5B, IMMT, CHCHD3, PARP1, CMIP, HOMER2, COX5B, GK5,
SCLT1, FKBP5, USP49, TASP1, TCTN3, KLHDC3, CDC42, PRKCH, TTL, STAT5A, EXOC1, GABRE, SQSTM1, PKN1, NR2C2, ATP1A4, FKBP11, TPX2, ITGA5, LETMD1, NAP1L4, GALNT10, DNPEP, VAMP8, LNPEP,
HM13, MED25, FANCL, LOC112694756, HS3ST3A1, SET, ASXL1, CUX1, ITPR1, CENPP, ATP11B, INTS6, WDR37, ETV1, UBR2, KIF13A, GSTO1, INVS, STK38, ZBTB20, LRRFIP2, NCOA2, GNB1, SDCCAG8, ST6GAL1,
MPC1, GMDS, CCT3, TULP4, BABAM2, CORO7-PAM16, P3H1, CARD11, GABRG3, RERE, EEA1, RASSF3, RICTOR, AFG2A, SP3, PKN2, MITF, SNAP29, PCMT1, IGSF1, RNF111, SRRM2, XRCC6, EDEM3, DDX46,
BBX, PRKDC, MFGE8, DYRK1A, ATP6V1H, MSI2, MCEE, MRPS15, CLTCL1, PCDH9, UBAP2L, ZNF33A, BRCA2, TBK1, MTMR14, BRAF, TRAFD1, CBR4, N4BP2, YWHAZ, F2RL3, IMMP2L, NUP205, COG2, PARD3,
CYB5R5, YBX1, ARFGEF1, KIAA0232, PPP3CC, ARV1, ARHGEF2, NMU, TNIK, H2BC11, DHRS3, CLIC1, ZZZ3, CUL3, IPO11, PPA1, ADGRV1, CDC14A, FAM76B, ARHGAP11B, ROCK1, CPSF4, DDX6, HSPA9, NUP54,
HOOK3, RAP1GDS1, HIPK2, PML, TBCA, MMS22L, CNOT4, TMEM135, SRPK2, CEP57, TBL1X, CHAF1B, ZEB1, UBE2E2, DCAF7, CPSF6, SKA3, EGR1, ELF2, ANAPC16, ZCCHC7, RAP1B, MDM4, UBTF, ZNF100,
IQGAP2, KDELR2, EPS15L1, NCAPD3, YEATS2, MECR, SIN3A, TMEM59, RRP1B, DEPDC1B, CHD4, ODF2, MAPK8, ATM, HMGCS1, EIF2S3, EIF2B3, LYPLA1, VPS26C, TNFRSF10A, AK1, FASN, GYPC, PPP2R5C, IL6ST,
PIP4K2A, RAD23B, USO1, BRWD3, SNX9, SDHB, KANSL2, GALNT2, CC2D1A, NUDT3, TRAPPC13, MBOAT2, NCEH1, SLC30A5, OLA1, UNC13D, TTC3, ZHX3, SPRED2, PATL1, TLN1, AP1G1, MED13, ABCC1, COX6A1,
GRAP2, ZMYM4, FER, DNAJC1, ACAP2, NFATC2, ADD1, HIRA, SFMBT2, YY1, ATP1B3, ARID4B, INTS6L, MYO1D, HACD3, MXI1, GOLGA2, RTF2, RSRP1, ARID2, ASH1L, PDE7A, MPHOSPH8, PITPNA, PHTF2,
YDJC, PI4KA, SLC2A3, ZC3H13, PRMT2, HIVEP1, EPC1, SMARCC1, CMC4, DMWD, DROSHA, PTPN1, NPC1, ADGRB3, PAN3, RUNX1, HNRNPD, GPBP1L1, PCM1, BRCA1, PSME3IP1, CD53, SGMS1, PARD3B, TMEM41A,
CTDSPL, CYTH1, SARS2, SORBS1, RAB27B, DIAPH1, FBXO34, HYCC1, RPS27L, ASXL2, R3HDM1, UBE2D2, SSB, NUP214, STAT3, PLEKHA2, NEK8, SLC25A33, RPL3, RTN3, BCR, PXMP4, PPP4R1, PUM3, KIF15,
NFATC3, LMBRD1, LRCH3, TCF20, PKN3, SLC25A12, RAD51B, AFDN, SLC39A3, PEX14, RSF1, OGA, ENOSF1, ATAD3B, KIAA1958, SAMD4B, FIS1, ANGPT1, ECD, ANKRD26, GANAB, KATNIP, PRAME, UQCRQ, PPP1CA,
KIF18A, MKNK1, UBQLN1, POTEF, ESRRA, CLHC1, PPM1E, BCAT1, CSTF3, USP45, USP12, NPRL3, SMYD3, CACYBP, ZFR, YME1L1, GNPDA1, REV3L, SS18, KDM4B, PLEC, MRPS5, DTNBP1, TET1, EGFL7,
AIRIM, CEP128, NADK, FHIT, HMBOX1, TRAK1, ATP6V0A1, CD46, DDB1, MRTFA, PDCD11, FARS2, DIS3L, UGGT1, OSBPL3, GMPR, GPHRA, PHIP, ZNF398, XRN1, MAU2, IGF1, FOXN2, DOCK6, LONP2,
PIK3CA, HERC4, STON2, ABO, RPLP2, FANCA, MAST2, NPEPPS, CDK5RAP2, WIPF2, ABHD2, ANXA11, PPP1R9B, ATP13A3, SUMO2, RNASEH1, SHLD2, KAT6B, GTSF1, AVL9, DAND5, ACVR1, SMURF2, CA8, DNAH14,
SPNS1, TET2, EXOC6, GSE1, HADHA, GAPDH, RAD18, MDH2, FAF1, PTPN11, DOT1L, WDHD1, PACSIN2, TFB1M, FTL, CCDC18, ACOD1, HS2ST1, KDM6A, IQCB1, NARS1, HAUS2, TUT4, PLA2G12A, TMEM222,
ATP6V1D, CDK6, NT5C3A, NFATC2IP, GON4L, CTNNBIP1, ASH2L, RSBN1, UHMK1, NCOR2, SNX3, SPAST, RPS27, ABI2, SEC63, MPP2, DOCK8, MTDH, RREB1, SPAG9, AK3, RHEB, ATE1, SPATS2L, B2M,
COPE, DCAKD, PTBP2, SNU13, MAPK1, DYNC1I2, STK40, APTX, STXBP5, PPARGC1B, UBA6, DNAJC6, COP1, DCP1A, PTGES3, THEM4, RACK1, POM121, KLHL5, RLF, PRIM2, GPR107

Down-regulated or lower (499):
KPNA4, CDH12, NCOR1, VPS51, PTGES2, SPPL2A, VCF1, SEPTIN9, CUTA, LRP10, SELENOI, BDP1, UBE4B, TIMP1, WRN, KMT2C, ESYT2, EML4, NBAS, PUM1, PRRC2A, DBT, DYNC1LI2, FBXW7, PFKFB3,
NIPBL, SLC35D4, GAN, KYAT1, CCAR1, ATRX, NOCT, LNX1, ALDH1A2, LRIF1, TNRC6A, PDLIM5, DLG5, PARVB, PPM1D, NSMAF, SPPL3, TFR2, GALNT15, RNASE3, CPPED1, TFDP2, SLC22A23, EEF2, FAM168A,
ST3GAL3, PPP4R3B, SEMA3A, CFLAR, KIF21A, LETM1, QRSL1, TEX2, NR3C1, UBC, MAML2, RTN4, DIP2A, CARS1, TPT1, RPS23, GYPE, RPS6KA5, HNRNPA2B1, ZEB2, CLINT1, UBR1, RAB3GAP1, ARHGAP12, SDF4,
GGA2, PSMD2, MYO18B, NCAM2, PRPF40A, ZSCAN5A, ARID3A, PIBF1, TXNRD1, PKMYT1, ZDHHC5, PPRC1, MBNL2, ATXN2, HNRNPF, ZNF146, MBNL1, METTL2B, RPS28, ZRANB3, MARCHF3, OTUD7B, NALF1, ZNF609, ATP2A2,
FNDC3B, DLG1, NIBAN1, SUCLG2, PDE3B, HERC2, AMMECR1, DSG2, DHDDS, KRT8, NDUFB7, MON2, VRK1, DPF3, NOL9, FBXO28, ANK1, B4GALT5, ROCK2, BCORL1, SLTM, ARL5A, DDIT4, RABEPK, H1-10,
RPS16, ZFAND3, PKM, NCKAP1, SPTBN1, TTLL10, TTC28, GGT7, SMIM44, DSTYK, PPIG, RHBDD1, HSPA5, STIP1, AQR, NCOA3, HBS1L, RHOBTB3, TCF3, PRKRIP1, HSP90B1, NUDCD3, NCOA7, EIF5B, NEBL,
MKLN1, PPP2R2A, ZNF496, IL27RA, IGBP1, ORAI2, EIF1, HIC2, SNX1, NARS2, UBE3D, SLC38A1, BAZ1B, BMP2K, NUP210, RPLP0, ZYG11B, PDS5B, NUP62CL, SYTL2, WSB2, FLNB, XKR3, DMGDH, CDK13,
KHDRBS1, LARP1, AGPAT3, IGF2BP3, CAPRIN1, PSMB1, MEIS2, EPB41, MARCHF6, EPAS1, PRDX5, NFIA, VPS45, ZNF654, SCN9A, COMT, YLPM1, SCFD1, SEC22C, RELN, TAOK3, COPB1, NIPSNAP2, SLC19A1, NCAPD2,
FAM13A, RAD21, ADNP, MORC3, TRAPPC8, FAM120A, THSD4, UBN2, KMT5B, RPL37, SMCHD1, PICALM, GLG1, P4HB, KDM2A, GATAD2A, NFAT5, ZDHHC14, DENND1A, MCAM, DHX15, ABL2, ARFGEF2, CASP8AP2, DNM2,
DFFA, TFPI, FAM193B, ZMYM5, RBBP4, COASY, TMED5, KNTC1, RPL28, VWDE, DPM1, EXOC2, ATP2A3, PKP4, EIF2AK3, NOP58, TMEM164, RC3H1, MACF1, SFPQ, ELOF1, CCT5, EVI5, MLXIP, ABL1,
DIAPH3, UBA1, UBR4, COTL1, TPM4, CNOT1, RPS5, AKIRIN1, CEP85L, CTSD, TASOR2, LCOR, RPS3, GNGT1, VPS13D, RNF217, STAG2, ANKRD23, EYA3, CD58, ZFP64, SLC25A13, SSR1, FRS2, COG5,
PSMA1, UTP14A, GSK3B, GAPVD1, MAN1A2, FN1, PXDN, SLC7A11, LRPAP1, TRIM24, AKR1A1, TNFAIP8, SLC38A2, RPS15A, IFT88, TGFBR3, DNAJC11, TMED8, CADM2, DNAH8, CRADD, SLC6A6, AMBRA1, SLC25A21, SMAD3,
AP2M1, SFXN5, VARS1, ATG5, KRT18, ECPAS, GSTK1, TUSC3, WASF2, ORC5, GYS1, NCBP1, MBD5, CRY1, DCTN4, HMG20A, ZNF394, SETD5, SACK1A, CENPC, ZMYND8, CLIP2, GPAT3, AP3D1, PHACTR2,
UBE2N, SENP5, JMJD1C, EPS15, ZNF721, SON, RAB11FIP1, SEH1L, BCAP29, FZR1, VAPA, DCTN5, FBXL20, OIP5, CREB3L1, RBL1, HMGA1, MTCL1, HBG2, TSLIG1, PSME4, RPL30, DCAF10, GFPT1, SOS1,
ZNF217, GUSB, NCOA4, PRPSAP1, GLYR1, EEF1D, GALK2, CREB3L2, NUP98, FAM168B, SLC16A1, FBXL13, MTHFR, ANTXR2, RANBP3, STRN3, GOLPH3, AKR1C2, CNOT10, VCP, METTL15, CAPZB, RPL19, KNL1, SRGAP2,
MBD4, SF3B3, LUC7L, DCAF6, VDAC2, ST3GAL2, TRIM37, MYO9B, COMMD10, CRPPA, TNPO3, PUM2, CHSY1, SMAP1, UBE2H, FDPS, ABHD5, DHCR7, PKIB, GABPB1, EIF3E, ABHD18, DMXL2, NCLN, BTAF1,
ATAD5, ZFYVE28, MYL6, HIP1, ARL13B, BRIP1, ARL15, CSNK1A1, ESR1, DDX56, CRKL, CDCA2, NUP153, RAN, TFCP2, DYNC1H1, MRPL13, RPS2, PNPT1, BST2, RPL27A, TXLNA, AIG1, LIN9, AFF1,
ASPM, STEAP1B, KPNB1, DNAJC2, LDHA, LRRC41, EZR, RPS8, SLC1A5, MGAT5, DOCK11, LIN28B, TSC22D2, PGRMC2, SUSD1, SCAF8, METTL16, AAK1, ZNF124, ARL8B, CAB39, HSD17B4, DARS1, DBF4B, VPS72,
SELENOF, CERS6, TRIM11, UBAP2, MAP1B, ARHGAP6, PCMTD1, CPSF3, LMAN2, DCHS2, SEC11A, FGF13, AHNAK, GALNT5, ANKRD11, GALNT11, ETFA, TANC2, SMARCC2, CAPN2, MAP2K1, NOC2L, RPS7, MED12, SNX13,
CLTC, GBE1, SNX4, DENND1B, MTHFD1L, GCLM, TAF2, KIDINS220, IGF2BP2, ZMYM2, MAP3K1, ASAP1, SLC25A37, CANX, YAF2, LMNA, FAM13B, LIMA1, TOMM70, SLC7A5, RPL29, RPS29, ATF5, MYB

Gene set: K562 BMS-536924 100NM 24H
